Organism: Homo sapiens
Source: LncRNA2Target, expression changes after lncRNA knockdown or overexpression

Genes that go up (30):
- CD247 (CD247 molecule)
- OR2T11 (olfactory receptor family 2 subfamily T member 11)
- HNRNPCP8 (heterogeneous nuclear ribonucleoprotein C pseudogene 8)
- LINC01606 (long independently transcribed non-coding RNA 1606)
- POLR2H (RNA polymerase II, I and III subunit H)
- RPL34P1 (ribosomal protein L34 pseudogene 1)
- NPM1P31 (nucleophosmin 1 pseudogene 31)
- SLC44A5 (solute carrier family 44 member 5)
- FAM180B (family with sequence similarity 180 member B)
- SOD2 (superoxide dismutase 2)
- RPL10AP2 (ribosomal protein L10a pseudogene 2)
- UGT1A6 (UDP glucuronosyltransferase family 1 member A6)
- LINC01940 (long independently transcribed non-coding RNA 1940)
- YTHDF2P1 (YTH domain family member 2 pseudogene 1)
- MLC1 (modulator of VRAC current 1)
- NPY (neuropeptide Y)
- TAFA3 (TAFA chemokine like family member 3)
- RN7SL346P (RNA, 7SL, cytoplasmic 346, pseudogene)
- SLC25A5P8 (solute carrier family 25 member 5 pseudogene 8)
- NDUFS2 (NADH:ubiquinone oxidoreductase core subunit S2)
- HNRNPCL1 (heterogeneous nuclear ribonucleoprotein C like 1)
- SDHDP6 (succinate dehydrogenase complex subunit D pseudogene 6)
- MACROD2-IT1 (MACROD2 intronic transcript 1)
- ZSCAN5B (zinc finger and SCAN domain containing 5B)
- EXOSC3P1 (exosome component 3 pseudogene 1)
- RPL35AP35 (ribosomal protein L35a pseudogene 35)
- SLC22A31 (solute carrier family 22 member 31)
- ATG12P2 (autophagy related 12 pseudogene 2)
- ANKRD1 (ankyrin repeat domain 1)
- EFNB3 (ephrin B3)

Genes that go down (1166):
AARS1P1, ABCD2, ABRA, ACOXL-AS1, ACTBP6, ACTL7B, ADGRL2, ADGRL3, ADH7, ADIPOR1P2, AFF2, AGXT2, AK4P1, AK6P2, ALLC, AMD1P2, AMY2A, ANKRD20A5P, ANKRD26P4, ANOS2P, ANP32BP1, ANP32BP3, AQP8, ARF4P1, ARGLU1-DT,
ARHGAP42P3, ARL6IP1P3, ARPIN-AP3S2, ATF1P1, ATOH1, ATP5MGP6, ATP5PBP1, ATP5PDP1, ATP6V1E1P1, ATP6V1G1P7, B3GAT3P1, BAALC-AS2, BANF1P4, BBOX1, BEND7P1, BFSP2-AS1, BLNK, BMI1P1, BMP6P1, BMS1P13, BMS1P19, BMS1P9, BPIFB5P, BRCC3P1, BRINP3,
BTBD7P2, BTF3L4P4, BTF3P1, BTF3P9, C10orf105, C14orf39, C16orf82, C1orf232, C1orf87, C20orf181, C21orf91-OT1, C5orf67, C9orf152, CACYBPP3, CARM1LP, CASC22, CASC23, CBLC, CCDC140, CCDC179, CCDC182, CCDC184, CCDC54, CD1D, CD24P2,
CD3E, CDC50CP, CDH2, CDHR1, CDK13, CELF2, CENPVL3, CFAP141, CFL1P3, CHCHD2P5, CHODL, CHST1, CHTF8P1, CICP10, CLCP2, CLDN10-AS1, CLEC10A, CLEC2L, CLIC4P2, CLSTN2-AS1, CLYBL-AS2, CNMD, CNOT7P1, COL6A4P2, COP1P1,
COX4I1P1, COX6CP11, CPNE4, CRIP3, CRIPTOP2, CRISP2, CRPPA-AS1, CRYGC, CRYGD, CST9, CTAGE9, CTNNA3, CTSE, CTSLP6, CTXND2, CUL1P1, CXXC1P1, CYCSP43, CYCSP53, CYP4F10P, CYP7B1, DACH1, DAP3P2, DDX18P4, DDX55P1,
DEFB109F, DEFB118, DKK4, DNAH8, DPRX, DSG4, DTX3L, DUTP4, DUTP5, DUTP7, DUX4L18, DUX4L27, DUX4L34, DUXAP4, E2F3P1, EDIL3, EIF1P3, EIF1P5, EIF1P7, EIF3IP1, EIF4BP1, EIF5P2, ELOCP18, ELOVL2-AS1, EML2-AS1,
ENO1P2, EPHA5, EPHA7, ERLNC1, EVX1-AS, EXOC1L, EYA2, EZH2P1, FABP7P2, FAM149B1P1, FAM162B, FAM187B, FAM230J, FAM41C, FAM43B, FAM47DP, FAM86GP, FAM90A26, FAM9A, FBXL7, FCF1P8, FEZF1-AS1, FGL1, FIBIN, FKBP1AP4,
FKBP4P2, FKBP4P6, FKBP4P7, FMO11P, FMO2, FMO6P, FMR1NB, FOXB1, FOXN3P1, FOXR2, FTLP16, GAD2, GAPDHP34, GAPDHP45, GAPDHP54, GASK1B-AS1, GBA3, GCG, GEMIN2P1, GGTLC2, GHRHR, GJA8, GJE1, GLULP5, GM2AP1,
GMFBP1, GNAI2P2, GOLGA6L3P, GOLGA6L6, GPR149, GPR32, GPR52, GRPEL2P2, GSTT4, GTF2IP6, GUCA2B, GUCY2GP, H2AZP5, H2BC2P, H3C14, H3P12, HAAO, HAO2-IT1, HBBP1, HBZ, HCG4P5, HDAC1P1, HERC2P7, HIGD1AP5, HLA-DPA1,
HLA-DQB1, HMGA1P7, HMGB1P18, HMGB1P23, HMGB1P29, HMGB1P45, HMGB1P7, HMGB3P11, HMGB3P32, HMGB3P5, HMGN1P15, HMGN1P31, HMGN2P19, HMGN2P40, HMGN2P6, HNRNPA1P17, HNRNPA1P31, HNRNPA1P64, HNRNPA1P72, HNRNPA1P73, HNRNPA1P74, HNRNPA3P4, HOTTIP, HOXB1, HOXB2,
HPRT1P1, HRH2, HSPD1P16, HSPE1P16, HSPE1P24, HSPE1P5, HSPE1P7, IFITM8P, IFNA8, IGBP1P3, IGFBPL1, IGHA1, IGHEP2, IGHVII-49-1, IGKV1D-8, IGLV1-47, IGLV1-50, IGSF22, IGSF9B, IL27, IL36RN, IL38, ILF2P2, INSL5, IQCF1,
IRX4, ISCA1P2, ISCA2P1, ISL1, ISX, ITM2A, KATNBL1P3, KCNAB1-AS2, KCNF1, KCNH2, KCNIP3, KCNJ2-AS1, KCNQ3, KCNT2, KCTD9P1, KIAA0408, KIR2DL4, KL, KLF14, KLK3, KNOP1P1, KRT18P12, KRT2, KRT26, KRT6B,
KRT82, KRT8P6, KRTAP10-5, KRTAP13-5P, LARP7P4, LBX1-AS1, LDC1P, LDLRAD4-AS1, LHX5, LILRA2, LIMS3, LINC00159, LINC00208, LINC00210, LINC00226, LINC00298, LINC00383, LINC00395, LINC00400, LINC00440, LINC00523, LINC00587, LINC00649, LINC00701, LINC00841,
LINC00870, LINC01069, LINC01079, LINC01103, LINC01198, LINC01282, LINC01360, LINC01377, LINC01440, LINC01446, LINC01456, LINC01479, LINC01509, LINC01539, LINC01563, LINC01664, LINC01674, LINC01698, LINC01718, LINC01734, LINC01750, LINC01789, LINC01790, LINC01815, LINC01823,
LINC01848, LINC01849, LINC01859, LINC01861, LINC01885, LINC01929, LINC01945, LINC01976, LINC01987, LINC01994, LINC02000, LINC02005, LINC02061, LINC02098, LINC02147, LINC02168, LINC02174, LINC02183, LINC02191, LINC02213, LINC02230, LINC02290, LINC02292, LINC02299, LINC02309,
LINC02325, LINC02346, LINC02349, LINC02360, LINC02372, LINC02382, LINC02391, LINC02422, LINC02446, LINC02483, LINC02487, LINC02490, LINC02493, LINC02498, LINC02499, LINC02513, LINC02519, LINC02525, LINC02538, LINC02579, LINGO1-AS2, LMLN-AS1, LMO3, LMOD2, LNCOG,
LOC100509620, LOC101929738, LOC653513, LRCH1, LRIT1, LRRC4C, LTBP1, LY6H, LYSETP1, MAGEC3, MAL, MAPK6P4, MARK2P10, MBL3P, MCCD1P1, MCEMP1, MED13P1, MED28P2, MEP1B, MESTP3, MESTP4, MIA, MICU3, MIR1225, MIR1238,
MIR1249, MIR1262, MIR128-1, MIR1302-6, MIR1305, MIR130B, MIR1322, MIR185, MIR196A1, MIR28, MIR302B, MIR3133, MIR3134, MIR3142HG, MIR3181, MIR339, MIR3606, MIR3689B, MIR375, MIR380, MIR3908, MIR3928, MIR4265, MIR4287, MIR4300,
MIR4422HG, MIR4440, MIR4441, MIR4480, MIR4504, MIR4520-1, MIR4533, MIR4646, MIR4655, MIR4670, MIR4676, MIR4690, MIR4717, MIR4743, MIR4797, MIR542, MIR548AC, MIR548AT, MIR548AX, MIR548F4, MIR548H1, MIR548H4, MIR548N, MIR548O2, MIR548Y,
MIR549A, MIR5585, MIR5695, MIR5696, MIR578, MIR588, MIR591, MIR597, MIR6124, MIR613, MIR624, MIR625, MIR627, MIR629, MIR645, MIR6500, MIR6508, MIR6509, MIR6736, MIR6769A, MIR6780B, MIR6817, MIR6833, MIR6870, MIR6891,
MIR6893, MIR758, MIR7849, MIR938, MIR941-4, MLLT10P1, MMD2, MORF4L1P5, MPC1L, MRPL57P3, MRPS10P1, MRPS17P9, MRPS21P5, MRPS33P2, MRPS33P4, MS4A12, MS4A8, MT3, MTATP6P17, MTATP6P19, MTATP6P3, MTCO1P15, MTCO1P22, MTCO1P24, MTCO1P46,
MTCO1P6, MTCO2P34, MTCO3P2, MTCO3P43, MTCO3P8, MTCYBP21, MTCYBP28, MTCYBP3, MTCYBP36, MTCYBP40, MTCYBP43, MTND1P14, MTND1P23, MTND1P36, MTND1P6, MTND2P24, MTND2P30, MTND3P13, MTND3P19, MTND3P21, MTND3P22, MTND3P7, MTND4LP12, MTND4LP13, MTND4LP14,
MTND4LP24, MTND4LP30, MTND4LP9, MTND4P3, MTND5P12, MTND5P14, MTND5P16, MTND5P29, MTND6P21, MTND6P8, MYB, MYH7, MYO5BP2, MYOCD, MYOZ2, NAMA, NANOGP10, NAP1L2, NAPGP1, NAV2-AS3, NAV2-IT1, NBPF7P, NCKAP5-IT1, NCOA4P2, NDUFA5P4,
NDUFA5P5, NDUFB11P1, NDUFB9P3, NDUFS5P3, NEGR1-IT1, NEU2, NF1P12, NF1P2, NF1P8, NF1P9, NIFKP1, NKAIN2, NMUR2, NOBOX, NPHS2, NR0B1, NRBF2P3, NRN1, NUTF2P8, NXPE4, ODF1, OMP, ONECUT1, OOSP1P1, OR10AE1P,
OR10J6P, OR13J1, OR13Z3P, OR1N1, OR2A15P, OR2M2, OR2N1P, OR4C11, OR4C3, OR4Q2, OR4T1P, OR51A2, OR51A9P, OR51G2, OR52B2, OR56B3P, OR5AN2P, OR5B12, OR5M14P, OR5P1P, OR6M1, OR7A19P, OR7E35P, OR7E91P, OR8B3,
OR8B7P, OR8G2P, OR8S21P, OR9G1, OR9G4, OR9Q2, OSTCP6, OTP, OVAAL, OVCH2, OVOL2, OXCT2P1, PABPC1P2, PABPC1P8, PAGE1, PAK2, PALM3, PANCR, PARM1, PCDHA6, PCMTD1P2, PCSK2, PDCL3P1, PES1P1, PGAM1P12,
PGLYRP4, PIGFP3, PIGPP4, PIGUP1, PIP5K1B, PLCB1-IT1, PLCE1-AS2, PLCH1-AS2, PLCZ1, PLS1-AS1, PNLIPRP3, POTEB3, POTEE, POU1F1, POU4F1, PPEF1-AS1, PPFIA2, PPIAL4G, PPIAP30, PPIAP88, PPP1R12BP1, PPP1R2P2, PPP3R2, PRR18, PRR30,
PRRT4, PRSS1, PRSS35, PRSS50, PRXL2AP2, PSMB11, PSMC1P12, PSMC1P8, PTGER3, PTGES3L-AARSD1, PTGFR, PTH2, PTP4A1P1, PTP4A1P4, PTPN2P2, PTPRT, PUDPP2, PWAR6, PWRN4, QRSL1P1, RAD17P1, RAD21L1, RAMP3, RANP9, RBBP4P4,
RBBP8P1, RBM48P1, RBMX2P4, RBMXP1, REG4, RFC3P1, RFC5P1, RFPL2, RFPL3, RGCC, RGPD1, RGS21, RHBDL3, RMST, RN7SKP113, RN7SKP117, RN7SKP121, RN7SKP122, RN7SKP127, RN7SKP140, RN7SKP161, RN7SKP168, RN7SKP195, RN7SKP210, RN7SKP222,
RN7SKP248, RN7SKP257, RN7SKP259, RN7SKP262, RN7SKP279, RN7SKP290, RN7SKP68, RN7SKP81, RN7SL117P, RN7SL138P, RN7SL148P, RN7SL152P, RN7SL193P, RN7SL221P, RN7SL250P, RN7SL251P, RN7SL252P, RN7SL283P, RN7SL299P, RN7SL335P, RN7SL340P, RN7SL375P, RN7SL390P, RN7SL393P, RN7SL465P,
RN7SL519P, RN7SL563P, RN7SL632P, RN7SL654P, RN7SL698P, RN7SL705P, RN7SL727P, RN7SL728P, RN7SL766P, RN7SL782P, RN7SL864P, RN7SL869P, RN7SL870P, RN7SL96P, RNA5SP138, RNA5SP151, RNA5SP311, RNA5SP340, RNA5SP344, RNA5SP363, RNA5SP393, RNA5SP394, RNA5SP404, RNA5SP409, RNA5SP42,
RNA5SP428, RNA5SP434, RNA5SP440, RNA5SP443, RNA5SP459, RNA5SP486, RNA5SP495, RNA5SP507, RNASE3, RNASE9, RNF138P2, RNF17, RNF19BPX, RNU1-1, RNU1-117P, RNU1-133P, RNU1-138P, RNU1-21P, RNU1-32P, RNU1-43P, RNU1-56P, RNU2-50P, RNU2-52P, RNU2-56P, RNU2-60P,
RNU2-70P, RNU2-72P, RNU4-10P, RNU4-14P, RNU4-15P, RNU4-27P, RNU4-29P, RNU4-65P, RNU4-89P, RNU5E-10P, RNU6-100P, RNU6-1013P, RNU6-1045P, RNU6-1053P, RNU6-1057P, RNU6-1069P, RNU6-106P, RNU6-1082P, RNU6-1093P, RNU6-1116P, RNU6-1145P, RNU6-1162P, RNU6-1165P, RNU6-1177P, RNU6-1191P,
RNU6-1195P, RNU6-1222P, RNU6-1224P, RNU6-1225P, RNU6-1246P, RNU6-125P, RNU6-1276P, RNU6-128P, RNU6-1309P, RNU6-1310P, RNU6-1315P, RNU6-1321P, RNU6-1332P, RNU6-1336P, RNU6-16P, RNU6-172P, RNU6-180P, RNU6-188P, RNU6-189P, RNU6-213P, RNU6-227P, RNU6-242P, RNU6-259P, RNU6-25P, RNU6-270P,
RNU6-274P, RNU6-291P, RNU6-302P, RNU6-310P, RNU6-316P, RNU6-331P, RNU6-335P, RNU6-362P, RNU6-379P, RNU6-425P, RNU6-434P, RNU6-435P, RNU6-438P, RNU6-444P, RNU6-453P, RNU6-466P, RNU6-472P, RNU6-47P, RNU6-481P, RNU6-495P, RNU6-496P, RNU6-502P, RNU6-506P, RNU6-527P, RNU6-534P,
RNU6-552P, RNU6-577P, RNU6-588P, RNU6-602P, RNU6-625P, RNU6-62P, RNU6-640P, RNU6-644P, RNU6-647P, RNU6-650P, RNU6-651P, RNU6-667P, RNU6-674P, RNU6-697P, RNU6-701P, RNU6-727P, RNU6-731P, RNU6-757P, RNU6-769P, RNU6-774P, RNU6-784P, RNU6-786P, RNU6-789P, RNU6-828P, RNU6-831P,
RNU6-83P, RNU6-843P, RNU6-859P, RNU6-888P, RNU6-912P, RNU6-920P, RNU6-922P, RNU6-929P, RNU6-953P, RNU6-979P, RNU6-987P, RNU6ATAC2P, RNU7-105P, RNU7-126P, RNU7-12P, RNU7-130P, RNU7-151P, RNU7-169P, RNU7-170P, RNU7-180P, RNU7-196P, RNU7-200P, RNU7-20P, RNU7-38P, RNU7-43P,
RNU7-47P, RNU7-48P, RNU7-85P, RNU7-97P, RNU7-9P, RNY3P13, RNY4P3, RPEP3, RPL10P10, RPL10P18, RPL12P22, RPL12P24, RPL12P43, RPL17P20, RPL17P35, RPL21P112, RPL21P24, RPL21P42, RPL22P12, RPL22P22, RPL23AP12, RPL23AP33, RPL23AP62, RPL23P4, RPL34P23,
RPL35AP, RPL36AP21, RPL36AP29, RPL37P15, RPL37P4, RPL39P31, RPL39P33, RPL6P8, RPL7AP72, RPL7P35, RPL7P43, RPL7P45, RPL9P15, RPL9P6, RPP40P2, RPS12P24, RPS17P13, RPS21P8, RPS23P10, RPS23P6, RPS26P45, RPS26P49, RPS26P55, RPS27AP18, RPS27P18,
RPS27P26, RPS29P10, RPS29P15, RPS3AP1, RPS3AP32, RPS3AP34, RPS4Y2, RPS6P21, RPS7P2, RPSAP15, RPSAP41, RRH, RSL24D1P8, RSPH10B, RTN4RL1, S100Z, S1PR3, SALL1P1, SCGB1D2, SCML2P1, SEC23A-AS1, SELENOKP2, SELENOKP3, SELP, SEMA6A-AS2,
SEMG2, SEPTIN14P20, SERTAD4, SETP15, SHANK2-AS2, SHISAL2B, SHQ1P1, SI, SIGLEC20P, SIGLEC9, SIX6, SLAIN1, SLC15A5, SLC17A4, SLC17A8, SLC18A3, SLC25A1P1, SLC25A38P1, SLC25A48-AS1, SLC26A10P, SLC27A6, SLC30A10, SLC39A12, SLC40A1, SLC47A1P1,
SLC4A4, SLC6A13, SLC7A15P, SLC9A9-AS1, SLC9C2, SLFN14, SLIT2-IT1, SMAD1-AS1, SMIM10L2B-AS1, SNAP91, SNORA20B, SNORA36B, SNORA50A, SNORA70D, SNORD114-15, SNORD114-23, SNORD115-45, SNORD3H, SNRPD2P2, SNRPGP8, SOCS5P2, SOST, SOX21-AS1, SOX30, SOX5-AS1,
SPANXB1, SPANXN3, SPATA8-AS1, SPDYE19P, SPDYE21, SPDYE4, SPIC, SPIN4-AS1, SRD5A3P1, SRGAP2-AS1, SRGAP3-AS4, SRRM3, SSX13P, ST8SIA2, SULT1D1P, SULT6B1, SUMO1P1, SUMO2P18, SUMO2P20, TAAR4P, TAB3P1, TARP, TAS2R8, TBC1D21, TBX5,
TCAF2C, TCEA1P1, TECRP2, TEKT1, TEKT4, TENT5D, TERF1P3, TERF1P5, TET1, TFAMP1, THAP12P2, THSD7B, TIGIT, TIMM8BP1, TMEM176A, TMEM220-AS1, TMEM26-AS1, TMF1P1, TMPOP1, TMPRSS11B, TNRC18P2, TOPORSLP, TOX3, TPD52L3, TPTE2-AS1,
TRAF3IP2-AS1, TRAT1, TRAV12-1, TRAV28, TRAV40, TRBV12-5, TREML1, TREML3P, TRGV1, TRIB2, TRIM53BP, TRIM53CP, TRIM60P14, TRIM75, TRIM9, TUBB3P1, TUBB4BP4, TUBB8P3, TUBBP10, TWIST1, TYRL, UBE2V1P5, UBTFL9, UGT2A3, UGT2B10,
ULBP2, UMODL1-AS1, UNC5C, UNC93B5, UQCRBP2, UQCRBP3, VAX1, VEZF1P1, VN1R12P, VN1R84P, VN1R96P, VN2R1P, VSTM2A, VWC2L, WARS1P1, WFDC2, WFIKKN2, WWOX-AS1, XAGE2, XKR3, XTBD1P1, YWHAZP1, ZAN, ZCCHC12, ZDHHC19,
ZFRP1, ZIC3, ZIC4, ZMAT4, ZNF285CP, ZNF299P, ZNF322P1, ZNF355P, ZNF385D, ZNF506, ZNF652, ZNF680P1, ZNF705D, ZNF730, ZNF861P, ZSCAN23

Experiment: CAT2 experiment 218
